Gene list: ULK-101_PANC-1
Species: Homo sapiens
Database: Harmonizome dataset Tahoe Therapeutics Tahoe 100M Perturbation Atlas
Description: ULK-101 perturbation in PANC-1 cell line (Tahoe Therapeutics)
Set type: drug perturbation
Association: gene-drug perturbation associations by differential expression of gene following drug perturbation
Measurement: gene expression by RNA-seq

Increased expression (100):
- FNDC3B (fibronectin type III domain containing 3B)
- NAV2 (neuron navigator 2)
- PABPC1 (poly(A) binding protein cytoplasmic 1)
- JMJD1C (jumonji domain containing 1C)
- SFTPA2 (surfactant protein A2)
- HDAC9 (histone deacetylase 9)
- BIRC3 (baculoviral IAP repeat containing 3)
- HERC4 (HECT and RLD domain containing E3 ubiquitin protein ligase 4)
- NPM1 (nucleophosmin 1)
- HIVEP2 (HIVEP zinc finger 2)
- RPLP0 (ribosomal protein lateral stalk subunit P0)
- HNRNPA1 (heterogeneous nuclear ribonucleoprotein A1)
- RPS2 (ribosomal protein S2)
- MCTP1 (multiple C2 and transmembrane domain containing 1)
- AGO3 (argonaute RISC catalytic component 3)
- ABTB2 (ankyrin repeat and BTB domain containing 2)
- SQSTM1 (sequestosome 1)
- ZFP36 (ZFP36 zinc finger CCCH-type)
- KLHL24 (kelch like family member 24)
- EGFR (epidermal growth factor receptor)
- LRRC49 (leucine rich repeat containing 49)
- BMP6 (bone morphogenetic protein 6)
- PPP1R15A (protein phosphatase 1 regulatory subunit 15A)
- ARIH1 (ariadne RBR E3 ubiquitin protein ligase 1)
- ZSWIM6 (zinc finger SWIM-type containing 6)
- AKAP9 (A-kinase anchoring protein 9)
- CRIM1 (cysteine rich transmembrane BMP regulator 1)
- CREBRF (CREB3 regulatory factor)
- VMP1 (vacuole membrane protein 1)
- IGF2BP2 (insulin like growth factor 2 mRNA binding protein 2)
- MYOF (myoferlin)
- FTH1 (ferritin heavy chain 1)
- TFDP2 (transcription factor Dp-2)
- KDM2A (lysine demethylase 2A)
- PITPNC1 (phosphatidylinositol transfer protein cytoplasmic 1)
- MATR3 (matrin 3)
- FMNL2 (formin like 2)
- ARHGEF28 (Rho guanine nucleotide exchange factor 28)
- RPL21 (ribosomal protein L21)
- RPS18 (ribosomal protein S18)
- FNIP1 (folliculin interacting protein 1)
- TRIO (trio Rho guanine nucleotide exchange factor)
- SPIRE1 (spire type actin nucleation factor 1)
- SDCCAG8 (SHH signaling and ciliogenesis regulator SDCCAG8)
- UBAP2 (ubiquitin associated protein 2)
- KMT2E (lysine methyltransferase 2E (inactive))
- IRAK2 (interleukin 1 receptor associated kinase 2)
- FOSB (FosB proto-oncogene, AP-1 transcription factor subunit)
- SERINC1 (serine incorporator 1)
- SOX9 (SRY-box transcription factor 9)
- TAF4B (TATA-box binding protein associated factor 4b)
- EEF1A1 (eukaryotic translation elongation factor 1 alpha 1)
- RSF1 (remodeling and spacing factor 1)
- ASTN2 (astrotactin 2)
- SIPA1L3 (signal induced proliferation associated 1 like 3)
- VPS13C (vacuolar protein sorting 13 homolog C)
- MTHFD2 (methylenetetrahydrofolate dehydrogenase (NADP+ dependent) 2, methenyltetrahydrofolate cyclohydrolase)
- GADD45B (growth arrest and DNA damage inducible beta)
- PTPN12 (protein tyrosine phosphatase non-receptor type 12)
- FOSL1 (FOS like 1, AP-1 transcription factor subunit)
- MAP4K4 (mitogen-activated protein kinase kinase kinase kinase 4)
- YAP1 (Yes1 associated transcriptional regulator)
- DDIT3 (DNA damage inducible transcript 3)
- GSPT1 (G1 to S phase transition 1)
- SF3B1 (splicing factor 3b subunit 1)
- SMURF2 (SMAD specific E3 ubiquitin protein ligase 2)
- ERBIN (erbb2 interacting protein)
- HOMER1 (homer scaffold protein 1)
- RPL39 (ribosomal protein L39)
- ATF6 (activating transcription factor 6)
- MGAT5 (alpha-1,6-mannosylglycoprotein 6-beta-N-acetylglucosaminyltransferase)
- EGR1 (early growth response 1)
- PHC3 (polyhomeotic homolog 3)
- EEPD1 (endonuclease/exonuclease/phosphatase family domain containing 1)
- NFKB1 (nuclear factor kappa B subunit 1)
- NEDD4L (NEDD4 like E3 ubiquitin protein ligase)
- PIK3R3 (phosphoinositide-3-kinase regulatory subunit 3)
- DDIT4 (DNA damage inducible transcript 4)
- PHF21A (PHD finger protein 21A)
- STAG2 (STAG2 cohesin complex component)
- NUP58 (nucleoporin 58)
- PUM1 (pumilio RNA binding family member 1)
- MBNL1 (muscleblind like splicing regulator 1)
- ASNS (asparagine synthetase (glutamine-hydrolyzing))
- MSN (moesin)
- NFKBIA (NFKB inhibitor alpha)
- RB1CC1 (RB1 inducible coiled-coil 1)
- INO80 (INO80 complex ATPase subunit)
- C6orf62 (chromosome 6 open reading frame 62)
- UBE2R2 (ubiquitin conjugating enzyme E2 R2)
- MAP2K5 (mitogen-activated protein kinase kinase 5)
- HBP1 (HMG-box transcription factor 1)
- ZBTB10 (zinc finger and BTB domain containing 10)
- AKT3 (AKT serine/threonine kinase 3)
- UBXN7 (UBX domain protein 7)
- FOS (Fos proto-oncogene, AP-1 transcription factor subunit)
- ATP11B (ATPase phospholipid transporting 11B (putative))
- PDLIM5 (PDZ and LIM domain 5)
- MYO9A (myosin IXA)
- KIF1B (kinesin family member 1B)

Decreased expression (100):
- VIM (vimentin)
- AKAP12 (A-kinase anchoring protein 12)
- PTMA (prothymosin alpha)
- HSP90B1 (heat shock protein 90 beta family member 1)
- ACTN4 (actinin alpha 4)
- HSPA5 (heat shock protein family A (Hsp70) member 5)
- GAPDH (glyceraldehyde-3-phosphate dehydrogenase)
- TMSB10 (thymosin beta 10)
- SUPT5H (SPT5 homolog, DSIF elongation factor subunit)
- UBC (ubiquitin C)
- SCD (stearoyl-CoA desaturase)
- TM4SF1 (transmembrane 4 L six family member 1)
- AHNAK (AHNAK nucleoprotein)
- RPS16 (ribosomal protein S16)
- HSP90AB1 (heat shock protein 90 alpha family class B member 1)
- RPS27A (ribosomal protein S27a)
- ENO1 (enolase 1)
- ANXA2 (annexin A2)
- SERPINE1 (serpin family E member 1)
- LDHA (lactate dehydrogenase A)
- CD44 (CD44 molecule (IN blood group))
- KCNMA1 (potassium calcium-activated channel subfamily M alpha 1)
- HNRNPA2B1 (heterogeneous nuclear ribonucleoprotein A2/B1)
- CANX (calnexin)
- SEMA4B (semaphorin 4B)
- RTN4 (reticulon 4)
- CALR (calreticulin)
- PTP4A2 (protein tyrosine phosphatase 4A2)
- RPLP2 (ribosomal protein lateral stalk subunit P2)
- PSMC4 (proteasome 26S subunit, ATPase 4)
- ERRFI1 (ERBB receptor feedback inhibitor 1)
- VCL (vinculin)
- RPL37A (ribosomal protein L37a)
- PDIA3 (protein disulfide isomerase family A member 3)
- FTL (ferritin light chain)
- PGK1 (phosphoglycerate kinase 1)
- TPT1 (tumor protein, translationally-controlled 1)
- LMNA (lamin A/C)
- PDIA4 (protein disulfide isomerase family A member 4)
- RPL35A (ribosomal protein L35a)
- TBC1D8 (TBC1 domain family member 8)
- MYH9 (myosin heavy chain 9)
- ANLN (anillin, actin binding protein)
- SRRM2 (serine/arginine repetitive matrix 2)
- ACTG1 (actin gamma 1)
- RPS3 (ribosomal protein S3)
- CARD18 (caspase recruitment domain family member 18)
- TMEM123 (transmembrane protein 123)
- P4HB (prolyl 4-hydroxylase subunit beta)
- MKI67 (marker of proliferation Ki-67)
- SLC38A2 (solute carrier family 38 member 2)
- DSTN (destrin, actin depolymerizing factor)
- S100A6 (S100 calcium binding protein A6)
- CAVIN1 (caveolae associated protein 1)
- ASPH (aspartate beta-hydroxylase)
- NUCKS1 (nuclear casein kinase and cyclin dependent kinase substrate 1)
- DRAP1 (DR1 associated protein 1)
- AFAP1 (actin filament associated protein 1)
- PAF1 (PAF1 component of Paf1/RNA polymerase II complex)
- RPS24 (ribosomal protein S24)
- APP (amyloid beta precursor protein)
- MYL12A (myosin light chain 12A)
- MAP1B (microtubule associated protein 1B)
- HNRNPH1 (heterogeneous nuclear ribonucleoprotein H1)
- ARL6IP1 (ARL6 interacting reticulophagy regulator 1)
- RPL38 (ribosomal protein L38)
- GNAS (GNAS complex locus)
- FBL (fibrillarin rRNA 2'-O-methyltransferase)
- EIF3K (eukaryotic translation initiation factor 3 subunit K)
- ACTR2 (actin related protein 2)
- KCNQ5 (potassium voltage-gated channel subfamily Q member 5)
- SLC35F3 (solute carrier family 35 member F3)
- SDK1 (sidekick cell adhesion molecule 1)
- RPS25 (ribosomal protein S25)
- KDM3A (lysine demethylase 3A)
- OGA (O-GlcNAcase)
- FBXO17 (F-box protein 17)
- HNRNPL (heterogeneous nuclear ribonucleoprotein L)
- CTTN (cortactin)
- SEPTIN7 (septin 7)
- PKM (pyruvate kinase M1/2)
- AKT2 (AKT serine/threonine kinase 2)
- CALM2 (calmodulin 2)
- RPL31 (ribosomal protein L31)
- SPTBN1 (spectrin beta, non-erythrocytic 1)
- KPNB1 (karyopherin subunit beta 1)
- THOC2 (THO complex subunit 2)
- AHNAK2 (AHNAK nucleoprotein 2)
- PFN1 (profilin 1)
- SEPTIN9 (septin 9)
- H1-0 (H1.0 linker histone)
- MAP4 (microtubule associated protein 4)
- FHL2 (four and a half LIM domains 2)
- ERGIC1 (endoplasmic reticulum-golgi intermediate compartment 1)
- HSPG2 (heparan sulfate proteoglycan 2)
- COL18A1 (collagen type XVIII alpha 1 chain)
- ETS2 (ETS proto-oncogene 2, transcription factor)
- RPL19 (ribosomal protein L19)
- ZNF780B (zinc finger protein 780B)
- MKNK2 (MAPK interacting serine/threonine kinase 2)
